# BRD-K67750179

Organism: Homo sapiens
Source: Harmonizome dataset LINCS L1000 CMAP Chemical Perturbation Consensus Signatures
Set type: small molecule perturbation
Association: gene-small molecule associations by differential expression of gene following small molecule perturbation
Measurement: gene expression by L1000 assay

Increased expression (192):
CXCL2, MPG, PARL, STAMBP, POLR2H, CCL21, ANXA7, CXCL8, MACROD1, PPIE, ARL6IP4, NTS, BABAM1, TEAD1, NELFB, ZWINT, FZD1, UROD, TMEM106B, GNG10, RSRC1, CXCL3, WSB1, DMBT1, SCAND1,
HFE, BCKDHA, TRAPPC3, CST8, MXRA7, LYRM4, GTPBP8, SURF1, FPR1, THAP12, CDK10, TRIT1, LRRC40, TMEM223, SMARCD3, HEMK1, COX11, CIRBP, FPGS, SLC25A11, KRAS, C1orf54, CXCL5, PPP4C, RUSF1,
PEF1, CCL19, PCDH12, DPM3, PDSS2, GNG11, CCNB2, WSCD2, RALGDS, UGCG, GPN1, PIGK, MRPS15, NUP54, CISD1, HNMT, ATRAID, EN2, MEA1, MILR1, GRM4, TFAM, GSTCD, MAGEF1, LINC00652,
S100A13, MAD2L1, LZTFL1, ACTR1B, NNMT, TPM1, COX16, PSMD9, CRTAM, COMMD4, LSM4, G0S2, STX8, RIN2, AHR, ZNF226, RRAGB, FOXI1, TMEM260, ECI1, LSM6, TFPI, CCDC106, PTGFR, FADD,
RFC4, ZMYM4, NDN, TIMM9, CXCL1, ST7L, TMEM106C, ABHD14A, AKIP1, EMC6, CGA, MIR124-1HG, MRAP, PCDHGA10, TM4SF20, STUB1, MLX, DPYD, WSCD1, SLC25A12, CREBL2, TRIM31, NSL1, SPATA20, LATS1,
COMMD8, CSF1, IGFBP7, GABRA1, CXCL6, RAB31, ATPAF2, CLDN5, B9D1, RPA3, VPS51, TOP2A, ZNF148, SLC25A30, TCEAL1, PKIG, ITM2B, BBX, GRAMD4, SOCS3, OGFOD3, USF2, MAGOHB, GABRR2, MRPS33,
AGBL5, CGREF1, KCNJ3, ARPC1B, MRPL52, SELPLG, LRRC61, NUCKS1, CA11, RARB, SARS2, STAG3L4, DCPS, CAMK1, POMGNT1, PIGQ, PEX10, BANK1, LPAR1, ABHD17A, PTPN6, SIX2, IFT52, MTHFR, CDC7,
GSS, TPD52L2, ERO1A, VIPAS39, CPPED1, CSN3, CXCR4, NDUFB5, ECT2, DNAJC24, NXT1, BIRC5, TNFRSF14, MRPL2, TMEM131L, SNX6, ZMYM1

Decreased expression (204):
IQGAP1, AP3B1, CDK2, PROSER1, IK, ZFAND5, UPF2, PRDX6, TRAPPC10, SMARCC1, NT5DC3, EPRS1, RPGR, USP6NL, GJC1, SERINC5, UBAP2, HSD17B4, HNRNPAB, ZNF207, SEC31A, PDCD4, PALMD, CNOT1, TCP1,
WNK1, ZC3H13, CDK7, AFF1, ATP5F1B, RPL21, TRIP12, ARHGAP32, RPS23, PAIP2B, ADAR, EFNA1, DNAJA1, ZNF215, RAPGEF2, ARFGEF1, XRCC5, MCCC2, ATXN1, SRP14, SLC7A1, CRYBG1, BTNL2, CYB5R2, HIVEP1,
ACLY, CDKN1A, RARS1, PLP1, MTM1, HECA, RASGRP3, KLHL18, ARID3A, FAF2, KCNAB2, PSMD1, SNRK, FHOD3, PARP4, RMND5A, CDH12, YBX1, ATF7IP2, SPAG1, MIEF1, MICAL3, ZNF365, SLC35D1, PITPNA,
TOP1, AGO2, NACA, SCD, ZNF106, USP25, ZFC3H1, PDIA6, ANKHD1, CEP55, GCC1, MARK3, PCNT, OCRL, PPP1R1A, MC4R, ANXA5, IARS1, RANBP2, PABPC3, RBM5, NCBP1, UBR5, ISG20, CANX,
IL9, LOXL3, KIAA1549L, ANKS1B, MLNR, CUL3, RPL7A, HSPA4, HLA-B, GLS2, MCM3AP, IL13RA1, TADA2A, SKA1, SNX27, HMOX1, ZBTB39, SH3GL3, EIF5B, RIOK2, TPR, RBBP6, ORC1, GREB1, SLC15A3,
CYP2J2, OR7A10, SPTBN5, SORBS1, CDCA4, RASGRF1, BRCA2, SEC63, SAMD9, ATP2A2, AQR, RPS4X, GNRH1, PPP2CA, GYG2, PIAS1, EIF6, HSP90B1, ELANE, CUX1, CLTB, HLA-F, PDIA5, USP34, RPL9,
PTGES3, USP9X, SIRPA, CCT2, ADGRG1, FBXL7, YWHAZ, PCSK6, CFAP44, PI4KA, DAP3, SLITRK2, FRYL, ATF4, PRRC2C, MAFG, TAF4B, TUT7, JADE3, PTTG1IP, NPIPA1, HTR4, ERC2, GLUD2, GARS1,
KANK1, ACAA1, PLEKHA8P1, MYH7, HABP4, TGS1, TRIM26, PSME4, XPC, CDC37L1, YTHDC1, BTAF1, ADGRA3, HUWE1, OPRK1, GCM1, ZNF682, MAB21L4, DDX3X, MEF2A, HSPH1, OGA, VGF, MARS1, CLIC4,
SCTR, COPA, APC, HSP90AB1
